Set: Minodronic acid_SNU-1
Species: Homo sapiens
Database: Harmonizome dataset Tahoe Therapeutics Tahoe 100M Perturbation Atlas
Description: Minodronic acid perturbation in SNU-1 cell line (Tahoe Therapeutics)
Set type: drug perturbation
Association: gene-drug perturbation associations by differential expression of gene following drug perturbation
Measurement: gene expression by RNA-seq

Increased expression (100):
- PDE4D (phosphodiesterase 4D)
- AHNAK (AHNAK nucleoprotein)
- EGFR (epidermal growth factor receptor)
- PRELID2 (PRELI domain containing 2)
- TMSB4X (thymosin beta 4 X-linked)
- PKM (pyruvate kinase M1/2)
- EEF2 (eukaryotic translation elongation factor 2)
- HDAC9 (histone deacetylase 9)
- FLNB (filamin B)
- IMMP2L (inner mitochondrial membrane peptidase subunit 2)
- VCL (vinculin)
- RPL3 (ribosomal protein L3)
- LOC112694756 (uncharaterized LOC112694756)
- TEAD1 (TEA domain transcription factor 1)
- B3GALT1 (beta-1,3-galactosyltransferase 1)
- MYH9 (myosin heavy chain 9)
- GLI3 (GLI family zinc finger 3)
- SPTAN1 (spectrin alpha, non-erythrocytic 1)
- NFAT5 (nuclear factor of activated T cells 5)
- PDGFC (platelet derived growth factor C)
- ZEB1 (zinc finger E-box binding homeobox 1)
- MYO5C (myosin VC)
- ENOX1 (ecto-NOX disulfide-thiol exchanger 1)
- H1-4 (H1.4 linker histone, cluster member)
- TPT1 (tumor protein, translationally-controlled 1)
- AGAP1 (ArfGAP with GTPase domain, ankyrin repeat and PH domain 1)
- GALNT5 (polypeptide N-acetylgalactosaminyltransferase 5)
- GLI2 (GLI family zinc finger 2)
- DYNC1H1 (dynein cytoplasmic 1 heavy chain 1)
- DSCAM (DS cell adhesion molecule)
- SMYD3 (SET and MYND domain containing 3)
- ALDH3A2 (aldehyde dehydrogenase 3 family member A2)
- PPP1R15A (protein phosphatase 1 regulatory subunit 15A)
- ZNF608 (zinc finger protein 608)
- RPL37A (ribosomal protein L37a)
- RPL4 (ribosomal protein L4)
- APP (amyloid beta precursor protein)
- HNRNPA1 (heterogeneous nuclear ribonucleoprotein A1)
- EEF1A1 (eukaryotic translation elongation factor 1 alpha 1)
- CPNE1 (copine 1)
- MACROD2 (mono-ADP ribosylhydrolase 2)
- CAMTA1 (calmodulin binding transcription activator 1)
- HSPA8 (heat shock protein family A (Hsp70) member 8)
- SPTBN1 (spectrin beta, non-erythrocytic 1)
- FOXP1 (forkhead box P1)
- TM4SF1 (transmembrane 4 L six family member 1)
- INTS6 (integrator complex subunit 6)
- RPL19 (ribosomal protein L19)
- ZNF217 (zinc finger protein 217)
- RPL7A (ribosomal protein L7a)
- PRPF38B (pre-mRNA processing factor 38B)
- SPATS2L (spermatogenesis associated serine rich 2 like)
- EXT1 (exostosin glycosyltransferase 1)
- ANXA1 (annexin A1)
- RPS15A (ribosomal protein S15a)
- SFTPA2 (surfactant protein A2)
- KLF3 (KLF transcription factor 3)
- TACC2 (transforming acidic coiled-coil containing protein 2)
- DST (dystonin)
- PRG2 (proteoglycan 2, pro eosinophil major basic protein)
- EEF1G (eukaryotic translation elongation factor 1 gamma)
- KLC1 (kinesin light chain 1)
- MYL6 (myosin light chain 6)
- RPS3 (ribosomal protein S3)
- TMEM65 (transmembrane protein 65)
- GAPDH (glyceraldehyde-3-phosphate dehydrogenase)
- ATP9B (ATPase phospholipid transporting 9B)
- RPL26 (ribosomal protein L26)
- INPP4B (inositol polyphosphate-4-phosphatase type II B)
- CRIM1 (cysteine rich transmembrane BMP regulator 1)
- SRRM2 (serine/arginine repetitive matrix 2)
- FER1L6 (fer-1 like family member 6)
- HDLBP (high density lipoprotein binding protein)
- TRERF1 (transcriptional regulating factor 1)
- PARD3B (par-3 family cell polarity regulator beta)
- NONO (non-POU domain containing octamer binding)
- RPL13A (ribosomal protein L13a)
- RPS23 (ribosomal protein S23)
- PRKDC (protein kinase, DNA-activated, catalytic subunit)
- SDK1 (sidekick cell adhesion molecule 1)
- ENTPD6 (ectonucleoside triphosphate diphosphohydrolase 6)
- TAS2R14 (taste 2 receptor member 14)
- CEP250 (centrosomal protein 250)
- IFI16 (interferon gamma inducible protein 16)
- NUMA1 (nuclear mitotic apparatus protein 1)
- PARD3 (par-3 family cell polarity regulator)
- AHCYL2 (adenosylhomocysteinase like 2)
- SOX6 (SRY-box transcription factor 6)
- NCEH1 (neutral cholesterol ester hydrolase 1)
- MICAL2 (microtubule associated monooxygenase, calponin and LIM domain containing 2)
- MACF1 (microtubule actin crosslinking factor 1)
- SAMD4A (sterile alpha motif domain containing 4A)
- RPL35 (ribosomal protein L35)
- RPS12 (ribosomal protein S12)
- NAP1L1 (nucleosome assembly protein 1 like 1)
- RPS13 (ribosomal protein S13)
- ARGLU1 (arginine and glutamate rich 1)
- TTC28 (tetratricopeptide repeat domain 28)
- CPED1 (cadherin like and PC-esterase domain containing 1)
- ALMS1 (ALMS1 centrosome and basal body associated protein)

Decreased expression (100):
GOLGA4 CITED2 ERO1A POTEF RBPJ EVI5 CENPF RPL35A PTMA KPNB1 ZNF292 TFG SMC4 NUCKS1 SMC3 HSPD1 PCBP2 RBM25 KHDRBS1 RAB7A PFN1 UBA6 BIRC6 GFPT1 WSB1
KMT2E USP3 TAF1D TOP2A DLG1 TMEM41B P4HA1 ANP32B MON2 SEPTIN7 ZMYM2 TMEM87A DSTN FNDC3B MINDY2 P4HB IARS1 CBX3 GLS2 SRP54 SBF2 HMGB1 RAB6A MIS18BP1 FAM13A
PFKFB4 HSP90AA1 NF1 MXI1 EPS8 BRWD1 ATN1 NAMPT VDAC1 HSPA4L SEC24A RPL27A S100A6 MAP4K5 UBE2D3 ZCCHC7 WDR45B PPDPF RBMS2 DDX17 HELZ MKI67 B2M MT2A IGF2
PPIG DEK NBAS ZRANB2 NEBL RLF PABPC1 NUP58 SETD5 RB1CC1 THOC2 ARID4B ACBD3 CYP51A1 NKTR ZFP36L1 TBK1 KMT2C MTDH DIAPH3 TRPM7 PTBP2 CCDC88A CCNL1 PAICS
